Gene set: LJP009 MCF7 24H-GSK-429286A-3.33
Species: Homo sapiens
Database: Enrichr library LINCS L1000 Chem Pert
Set type: genes differentially expressed after treatment with a drug or compound
Resource: https://clue.io/

Up-regulated or higher (57):
ADAMTS1, ALDH1A1, AMFR, ATP6V0E2, C3, CCDC86, CLU, CSTA, CYBB, DDX3Y, DNAJB2, DTX4, EIF1AY, FASN, FOXC1, GDF15, HLA-DQA1, IGFBP2, KDELR3, KRT14, KRT17, LUM, MET, MMP7, MMP9,
NAT1, NAV3, NEDD9, NKX3-1, OSBPL10, PDLIM5, PTGES, RARRES1, RELN, RNASE4, S100A2, SEL1L3, SERPINB5, SERPINF1, SLC15A2, SLC44A4, SLPI, SPON1, TCAF1, TCF4, TGM2, TIMM22, TM4SF1, TPM2, TPSAB1,
TRIM16, TUBB, TXNIP, UPK1B, WDR7, WFDC2, ZNF318

Down-regulated or lower (40):
CRELD2, DLK1, ESRP1, PBX3, CLEC11A, PRNP, MAP7, TPBG, TCTN1, FZD10, RGS1, CXCL12, RGCC, NSG1, CHAC1, TRPS1, IGSF3, HILPDA, GRAMD1C, PCK1, EPCAM, TUBB2B, CLC, XIST, GGH,
KLF6, SPARC, HSD17B2, CRABP1, GREM1, GPM6B, DKK3, S100A7, GATM, VCAN, FBXL12, CSRP2, CHN1, ACKR3, FGFR2
